Gene list: CPC006 HT29 24H-dorsomorphin dihydrochloride-10.0
Species: Homo sapiens
Database: Enrichr library LINCS L1000 Chem Pert
Set type: genes differentially expressed after treatment with a drug or compound
Resource: https://clue.io/

Up-regulated or higher (175):
NR2E3, TAF1A, OR10J1, NPM1, DDIT4, HSPG2, SULT1E1, PKLR, TGFB2, ATP5F1D, OGFOD3, RTN3, NR4A3, MBNL1, TRMT5, GM2A, MARS1, PTMA, LILRA2, HUNK, HAVCR1, ITGB6, HLA-DRA, SUV39H1, CEP104,
PTGES, COPZ1, ITGB5, CASP1, IL27RA, JUN, AGO2, RPAIN, DYRK2, NOX4, TNFAIP8, UTP14A, CDKN2A, LHCGR, DTNA, CAPZA2, TFEB, PRPF18, ZNF83, WASHC4, DOCK6, ATP2B2, CLU, PPP1R9A, FBXO7,
KCNK5, IL22RA1, KDM4A, TBC1D1, AHCYL2, PNP, ANKRD6, ITCH, PRC1, IFT81, TMPRSS3, IFT122, FHL2, SHTN1, RBM42, CD44, TGFB1, MAPKBP1, MIS18A, BRD3OS, ZNF132, RNF19B, EDEM3, CALM3, PPP2R2D,
CALU, SEC23A, TACR1, IDH3B, CAPG, RASGRP2, DNAI2, COX7C, ATXN10, PRKCI, AGER, EI24, UBAP2L, LOX, ATP6V0A1, IFNA14, PRDM1, TDRKH, HTR5A, OR7A5, ANKRA2, NPM3, PPIA, LAMP2, CCND2,
CACNB2, CPA2, ZNF821, IGFBP6, KCNJ5, SYNRG, APMAP, ZNF329, TAF4, PVR, NOS2, PRR16, TMEM63A, BFSP2, NRXN2, KCND3, GOLGB1, WASHC3, ENDOU, NOTCH1, ECPAS, OGT, CEP68, KCNMA1, ATP2B1,
TG, KIF17, ENSA, FOXN1, PREP, PIGF, TCF12, COPS8, NR2F6, PTPN22, RHOV, FAM234B, MIA2, DECR2, POU3F2, PPFIBP2, HUS1, DDX28, JAKMIP2, DTX2, NEU2, BCL6, KLHL26, TEK, RAD50,
ZBTB24, ITGB4, SYTL2, BAHCC1, ZNF407, LOXL2, IL13RA1, A4GALT, MLNR, INF2, PGGT1B, AMELY, ITPR1, VAV3, GAPDH, CWC25, LAMB4, NR4A2, ITGA2B, CDC45, RENBP, ST8SIA3, ACAA2, NR2F2, LMO4

Down-regulated or lower (204):
A1CF, ABHD2, ABHD5, ACAT1, ACHE, ACTL7A, ACTN4, ADAMTS2, ADGRB3, ADM, AGL, AKR1C1, AKR7A3, ALAD, ALDH6A1, ALOX15B, ANKRD12, ANXA3, AOAH, AP3S2, APOC2, APP, ARF1, ARHGAP25, ARIH2,
ARL1, ARNT, ARPP19, ASAP3, ASB1, ASGR1, ATP6V1D, ATXN7L1, AURKA, BABAM2, BCAT1, BECN1, BFAR, BID, BLMH, BLNK, BLOC1S1, BMP1, BRD4, BTG2, C1orf159, CACNA1I, CACNA2D1, CALM1, CAPNS1,
CAPRIN1, CARD10, CASKIN2, CASP10, CBS, CCL5, CCN2, CCNF, CCZ1, CD209, CD33, CD6, CD7, CD81, CDK10, CDK13, CDK9, CEMP1, CENPM, CEP57, CEP83, CHIC2, CHKB, CHL1, CHTOP,
CLDN18, CLMN, CLN3, CNOT4, COASY, COG7, COPB2, CREBBP, CRK, CRY2, CRYZ, CYB5R4, CYFIP2, CYP4A11, CYP4B1, DEGS1, DICER1, DMAC2L, DMP1, DSP, DYNLL1, EEF1D, EFCAB14, EGFR, EGR1,
EHMT1, EIF2B1, EIF4EBP1, ELAVL1, ELF5, ELK4, EP300, EPO, ESR1, ESRRA, ETV4, EVA1B, FAM193A, FAM222B, FANCA, FBXO11, FBXW4P1, FBXW7, FCAR, FDFT1, FERMT2, FGF18, FGFR1, FGFR2, FKBP4,
FMO2, FOXG1, FOXK2, FOXO1, FOXO4, FPGT, FXR1, FXR2, GAB2, GABPB1, GADD45B, GALR3, GDI2, GFER, GFI1B, GFPT1, GGA1, GGTLC2, GIP, GNPDA1, GOT1, GPX7, GUK1, HAMP, HAND2,
HESX1, HK3, HPRT1, ICAM3, IFNA2, ILRUN, JADE2, JMJD6, KAZN, KIF14, KIFBP, LINC00574, LIPA, LPGAT1, MAP4K4, MNAT1, MRPL19, MSH6, NFKB2, NOS3, NPC1, NR5A2, NRAS, NTRK2, OXCT1,
PAFAH1B3, PAICS, PCM1, PLCB3, PLEKHH3, PRKACA, RBM6, RECK, RFX5, RPL39L, RPS6KA1, SCAND1, SCP2, SDHB, SHB, SLC25A5, SLC35F6, SLC75A1, SOCS2, SOX11, SPAG7, SQOR, STAT5B, TLE1, TNFRSF21,
TP53, TXNL4B, ZMYM2, ZNF862
